ULK-101_C32
Homo sapiens, Harmonizome dataset Tahoe Therapeutics Tahoe 100M Perturbation Atlas

ULK-101 perturbation in C32 cell line (Tahoe Therapeutics)

Set type: drug perturbation
Association: gene-drug perturbation associations by differential expression of gene following drug perturbation
Measurement: gene expression by RNA-seq

Increased expression (100):
MAGI2, GPC6, FN1, FMN1, PITPNC1, VIM, MDGA2, IGFBP5, NPAS2, GBE1, PFKFB4, MDM2, CUX1, ITPR1, BACE2, TMTC2, VCL, COL19A1, DST, CALU, ZSWIM6, ABL2, DCBLD2, TIMP3, HIVEP3,
ASPH, IFRD1, APP, TBC1D22A, TLE4, SLC5A3, KDM3A, HSPA5, ABTB2, CEMIP2, PTCHD4, NEDD4L, WWTR1, ACTG1, MYO1E, AGAP1, NLGN1, VMP1, NPC1, PTPRM, NPM1, BRAF, SFTPA2, ACTN1, IMMP2L,
SETBP1, SLC9A1, ARIH1, FRMD4A, PDLIM5, EXOC4, AKAP9, UBE3C, CADM1, NAV1, MTHFD1L, PRELID2, SMYD3, USP34, KDM2A, FNDC3B, ITGB8, GDF15, EHBP1, SEMA3A, TAS2R14, PAX3, IGF1R, EFCAB13, SQSTM1,
RERE, GPHN, PRKRIP1, ATXN1, GLS2, PTK2, ASAP1, SDC2, MACF1, ADAM19, STAT3, HBP1, MKLN1, ENO1, COG5, VPS13B, RB1CC1, LRRC23, OSBPL8, SPAG9, HMGA2, ANKRD17, MCL1, HERC4, GSK3B

Decreased expression (100):
NDRG1 GAPDH NUCKS1 MT2A RBPJ TMSB10 RNF145 NUP58 TAGLN2 SERPINA3 INSIG1 PDIA3 SPARC CENPF HIF1A RFX7 FOSL1 WDR45B LEF1 UBR5 RNF24 HILPDA TNFRSF19 MT1X UBA6
CABIN1 CYB5R3 VDAC1 POTEF GNAS CD74 S100A6 PFN1 SETD5 IFITM3 TANC2 PKM VGF FOXJ3 TFG LDHA DCT PHLDA1 ADM TNPO3 PTMA RNF150 KHDRBS1 PAFAH1B1 CAV1
IFITM1 YBX1 KDM5B TBK1 FTL CCNL1 XPO1 HLA-B SCD DIAPH3 TPI1 ZMYM2 TRA2B TOP2A IFI6 ATP2B1 IFITM2 TAC4 WSB1 RPS6 ITGB3 NQO1 CHSY1 RPS19 RBFOX2
ARL6IP1 PDK3 SCAF4 MACROD2 CAPZA1 CALD1 CSNK1E ARRDC3 COPA COL1A2 UQCRB FIP1L1 B4GALT5 MAP3K2 BARD1 MIDEAS S100A10 CNOT2 RPLP2 CD9 CLEC1B VGLL4 B2M MMS19 SGO2
